Organism: Homo sapiens
Source: Enrichr library LINCS L1000 Chem Pert
Set type: genes differentially expressed after treatment with a drug or compound
Resource: https://clue.io/

Up-regulated or higher (86):
- SHTN1 (shootin 1)
- ADCY1 (adenylate cyclase 1)
- CIB2 (calcium and integrin binding family member 2)
- FN1 (fibronectin 1)
- CLCN7 (Cl-/H+ antiporter 7)
- ADH5 (alcohol dehydrogenase 5 (class III), chi polypeptide)
- PKIG (cAMP-dependent protein kinase inhibitor gamma)
- MAP2K2 (mitogen-activated protein kinase kinase 2)
- DDIT4 (DNA damage inducible transcript 4)
- DNAJC9 (DnaJ heat shock protein family (Hsp40) member C9)
- ME2 (malic enzyme 2)
- TOPBP1 (DNA topoisomerase II binding protein 1)
- AGRN (agrin)
- CAPN10 (calpain 10)
- GRM4 (glutamate metabotropic receptor 4)
- ADO (2-aminoethanethiol dioxygenase)
- ADD3 (adducin 3)
- CCDC144A (coiled-coil domain containing 144A)
- CD84 (CD84 molecule)
- ARFGAP2 (ARF GTPase activating protein 2)
- GFAP (glial fibrillary acidic protein)
- BABAM2 (BRISC and BRCA1 A complex member 2)
- ACKR4 (atypical chemokine receptor 4)
- PIGB (phosphatidylinositol glycan anchor biosynthesis class B)
- HPRT1 (hypoxanthine phosphoribosyltransferase 1)
- WWC2 (WW and C2 domain containing 2)
- ECHS1 (enoyl-CoA hydratase, short chain 1)
- ABCA5 (ATP binding cassette subfamily A member 5)
- ABI2 (abl interactor 2)
- ARFIP1 (ARF interacting protein 1)
- IFNA2 (interferon alpha 2)
- AAGAB (alpha and gamma adaptin binding protein)
- ATF7IP (activating transcription factor 7 interacting protein)
- BCAT1 (branched chain amino acid transaminase 1)
- EXT2 (exostosin glycosyltransferase 2)
- ANKRA2 (ankyrin repeat family A member 2)
- CAPN6 (calpain 6)
- CALM1 (calmodulin 1)
- TRAPPC6A (trafficking protein particle complex subunit 6A)
- NUP210 (nucleoporin 210)
- DAG1 (dystroglycan 1)
- SOS2 (SOS Ras/Rho guanine nucleotide exchange factor 2)
- CASP1 (caspase 1)
- ATRX (ATRX chromatin remodeler)
- ELSPBP1 (epididymal sperm binding protein 1)
- APOE (apolipoprotein E)
- ARID5B (AT-rich interaction domain 5B)
- DCTN5 (dynactin subunit 5)
- UBE2J1 (ubiquitin conjugating enzyme E2 J1)
- PROS1 (protein S)
- DAP (death associated protein)
- TRAPPC11 (trafficking protein particle complex subunit 11)
- MOG (myelin oligodendrocyte glycoprotein)
- FCAR (Fc alpha receptor)
- CFH (complement factor H)
- RIPPLY3 (ripply transcriptional repressor 3)
- NPRL3 (NPR3 like, GATOR1 complex subunit)
- P2RY13 (purinergic receptor P2Y13)
- C5 (complement C5)
- ERG (ETS transcription factor ERG)
- DYNLL1 (dynein light chain LC8-type 1)
- CYP2R1 (cytochrome P450 family 2 subfamily R member 1)
- KLHDC2 (kelch domain containing 2)
- APBB2 (amyloid beta precursor protein binding family B member 2)
- F11R (F11 receptor)
- PLS1 (plastin 1)
- GRB10 (growth factor receptor bound protein 10)
- DOCK2 (dedicator of cytokinesis 2)
- PRKAG2 (protein kinase AMP-activated non-catalytic subunit gamma 2)
- PTPRB (protein tyrosine phosphatase receptor type B)
- PSMC6 (proteasome 26S subunit, ATPase 6)
- BTG3 (BTG anti-proliferation factor 3)
- PAFAH1B1 (platelet activating factor acetylhydrolase 1b regulatory subunit 1)
- MNAT1 (MNAT1 component of CDK activating kinase)
- RASGRF1 (Ras protein specific guanine nucleotide releasing factor 1)
- CCL18 (C-C motif chemokine ligand 18)
- ANP32A (acidic nuclear phosphoprotein 32 family member A)
- NCK2 (NCK adaptor protein 2)
- EPN2 (epsin 2)
- NOL3 (nucleolar protein 3)
- HEXA (hexosaminidase subunit alpha)
- NIPSNAP1 (nipsnap homolog 1)
- GLP1R (glucagon like peptide 1 receptor)
- EDEM3 (ER degradation enhancing alpha-mannosidase like protein 3)
- ADCYAP1 (adenylate cyclase activating polypeptide 1)
- AMDHD2 (amidohydrolase domain containing 2)

Down-regulated or lower (124):
ACTB ACTR5 ADAM5 ADAMTS9 ADGRA2 ADGRE3 ADM ADRB2 ADSS2 AGGF1 AKT1 ALDH18A1 AMD1 AMH ANAPC5 ANKHD1 ANKRD34C ANKRD36BP2 AP1S1 AP2B1 APPBP2 ARAP3 ARL1 ARMC8 ARSD
ASS1 ATP5MJ ATP6V0A2 ATP8B2 BCL6 BEX4 BICD2 BTN3A1 C6orf120 C6orf62 C7 CAD CAPZB CCNC CD33 CD47 CDC16 CDC5L CDKN2D CES3 CHRNA2 CHRNA4 CHST3 CIAO3 CLK4
CNGB3 CNOT4 COA1 COL4A6 CPLANE1 CRK DENR DLGAP1 DPY19L2P2 DUSP3 EED FAM215A FOLH1 GABRG2 GAL3ST1 GAS7 GFI1B GK GRK3 GTPBP4 GUCY1A2 H2AC4 H2AC6 H2AC8 H2BC5
HAUS6 HGF HLA-DRA HNRNPC HSPA1A IKBKE IL1B IL22RA1 IL27RA INPP1 ITIH3 KCNK15 KCNQ2 KDSR KIFBP KNOP1 LAGE3 LHX1 LSR MAPRE3 MYL9 NALF2 NGRN NPEPL1 OPLAH
OXCT1 PIP4K2B PSME2 PSMG1 PTPRC PTPRK RAI14 RBM15B REEP4 REEP5 RPA1 RPL39L RREB1 RRP12 SHB SMNDC1 SPTAN1 TEAD3 TGFBR2 TIMM17B TNFRSF25 TPD52L2 TRAPPC13 TSLIG2

Set: CPC014 VCAP 24H-s-250-10.0
